# ANGIOTENSIN 2

Organism: Homo sapiens
Source: PTMsigDB
Category: sites that change under a treatment, curated by PhosphoSitePlus

Proteins with sites that go up (5):
- ELAVL1 (ELAV like RNA binding protein 1): S221 up; S318 up; PMID 18285462, 20086103
- MAPK1 (mitogen-activated protein kinase 1): T185 up; Y187 up; PMID 15143154, 18938240, 20363803, 17064352
- EIF4EBP1 (eukaryotic translation initiation factor 4E binding protein 1): S65 up; PMID 16641152, 24135021
- MAPK3 (mitogen-activated protein kinase 3): T202 up; Y204 up; PMID 15143154, 18938240, 20363803, 17064352
- RPS6KA1 (ribosomal protein S6 kinase A1): S363 up; T359 up; PMID 15143154, 20363803
